Organism: Homo sapiens
Source: Harmonizome dataset Tahoe Therapeutics Tahoe 100M Perturbation Atlas
Set type: drug perturbation
Association: gene-drug perturbation associations by differential expression of gene following drug perturbation
Measurement: gene expression by RNA-seq

Increased expression (100):
- ITGA6 (integrin subunit alpha 6)
- MUC6 (mucin 6, oligomeric mucus/gel-forming (gene/pseudogene))
- TXNIP (thioredoxin interacting protein)
- LMO7 (LIM domain 7)
- PABPC1 (poly(A) binding protein cytoplasmic 1)
- RNF145 (ring finger protein 145)
- MYO1E (myosin IE)
- FAT1 (FAT atypical cadherin 1)
- AREG (amphiregulin)
- RBPJ (recombination signal binding protein for immunoglobulin kappa J region)
- P4HA1 (prolyl 4-hydroxylase subunit alpha 1)
- WAC (WW domain containing adaptor with coiled-coil)
- ATP1B1 (ATPase Na+/K+ transporting subunit beta 1)
- CD55 (CD55 molecule (Cromer blood group))
- SLC38A2 (solute carrier family 38 member 2)
- BCAT1 (branched chain amino acid transaminase 1)
- EPS8 (EGFR pathway substrate 8, signaling adaptor)
- ITPRID2 (ITPR interacting domain containing 2)
- VEGFA (vascular endothelial growth factor A)
- NFAT5 (nuclear factor of activated T cells 5)
- SETD5 (SET domain containing 5)
- DSPP (dentin sialophosphoprotein)
- LOC102724023 (glutamine amidotransferase class 1 domain containing 3B)
- HSP90AB1 (heat shock protein 90 alpha family class B member 1)
- MED13L (mediator complex subunit 13L)
- NPM1 (nucleophosmin 1)
- PHLDA1 (pleckstrin homology like domain family A member 1)
- PPARG (peroxisome proliferator activated receptor gamma)
- GFPT1 (glutamine--fructose-6-phosphate transaminase 1)
- BIRC6 (baculoviral IAP repeat containing 6)
- ABHD2 (abhydrolase domain containing 2, acylglycerol lipase)
- RCOR1 (REST corepressor 1)
- UBA6 (ubiquitin like modifier activating enzyme 6)
- PIP5K1B (phosphatidylinositol-4-phosphate 5-kinase type 1 beta)
- PTEN (phosphatase and tensin homolog)
- SLC7A11 (solute carrier family 7 member 11)
- ERRFI1 (ERBB receptor feedback inhibitor 1)
- KMT2E (lysine methyltransferase 2E (inactive))
- PDIA6 (protein disulfide isomerase family A member 6)
- MACF1 (microtubule actin crosslinking factor 1)
- FOS (Fos proto-oncogene, AP-1 transcription factor subunit)
- GPBP1 (GC-rich promoter binding protein 1)
- VMP1 (vacuole membrane protein 1)
- MLEC (malectin)
- MBNL1 (muscleblind like splicing regulator 1)
- NAB1 (NGFI-A binding protein 1)
- MMAB (metabolism of cobalamin associated B)
- CALB1 (calbindin 1)
- POTEF (POTE ankyrin domain family member F)
- PICALM (phosphatidylinositol binding clathrin assembly protein)
- NCOR1 (nuclear receptor corepressor 1)
- RAB3GAP1 (RAB3 GTPase activating protein catalytic subunit 1)
- RAB6A (RAB6A, member RAS oncogene family)
- CLOCK (clock circadian regulator)
- TC2N (tandem C2 domains, nuclear)
- HSPA9 (heat shock protein family A (Hsp70) member 9)
- SEC31A (SEC31 homolog A, COPII component)
- EIF1 (eukaryotic translation initiation factor 1)
- ESYT2 (extended synaptotagmin 2)
- SLMAP (sarcolemma associated protein)
- AP1G1 (adaptor related protein complex 1 subunit gamma 1)
- LAMA4 (laminin subunit alpha 4)
- PKM (pyruvate kinase M1/2)
- PTPRK (protein tyrosine phosphatase receptor type K)
- IBTK (inhibitor of Bruton tyrosine kinase)
- ATP2B1 (ATPase plasma membrane Ca2+ transporting 1)
- ZFC3H1 (zinc finger C3H1-type containing)
- MED13 (mediator complex subunit 13)
- LRRFIP1 (LRR binding FLII interacting protein 1)
- BAZ2B (bromodomain adjacent to zinc finger domain 2B)
- DYRK1A (dual specificity tyrosine phosphorylation regulated kinase 1A)
- CCNY (cyclin Y)
- PPP2R2A (protein phosphatase 2 regulatory subunit Balpha)
- CEACAM5 (CEA cell adhesion molecule 5)
- UBR2 (ubiquitin protein ligase E3 component n-recognin 2)
- TMF1 (TATA element modulatory factor 1)
- HERPUD1 (homocysteine inducible ER protein with ubiquitin like domain 1)
- KTN1 (kinectin 1)
- AKAP9 (A-kinase anchoring protein 9)
- CSDE1 (cold shock domain containing E1)
- RAP1B (RAP1B, member of RAS oncogene family)
- SLC5A3 (solute carrier family 5 member 3)
- SEC23A (SEC23 homolog A, COPII component)
- UBE2R2 (ubiquitin conjugating enzyme E2 R2)
- SUCO (SUN domain containing ossification factor)
- UBE2H (ubiquitin conjugating enzyme E2 H)
- GREB1L (GREB1 like retinoic acid receptor coactivator)
- GOLGA4 (golgin A4)
- FRYL (FRY like transcription coactivator)
- FNBP1L (formin binding protein 1 like)
- ALCAM (activated leukocyte cell adhesion molecule)
- GLS2 (glutaminase 2)
- CNOT1 (CCR4-NOT transcription complex subunit 1)
- EREG (epiregulin)
- HELZ (helicase with zinc finger)
- MUC5AC (mucin 5AC, oligomeric mucus/gel-forming)
- GRIN2B (glutamate ionotropic receptor NMDA type subunit 2B)
- YTHDC1 (YTH N6-methyladenosine RNA binding protein C1)
- CCNL1 (cyclin L1)
- SNX9 (sorting nexin 9)

Decreased expression (100):
- CEMIP (cell migration inducing hyaluronidase 1)
- TNS4 (tensin 4)
- TPT1 (tumor protein, translationally-controlled 1)
- HSPA5 (heat shock protein family A (Hsp70) member 5)
- HSP90AA1 (heat shock protein 90 alpha family class A member 1)
- ACTN4 (actinin alpha 4)
- MDM2 (MDM2 proto-oncogene)
- FHIT (fragile histidine triad diadenosine triphosphatase)
- RNF43 (ring finger protein 43)
- RPLP1 (ribosomal protein lateral stalk subunit P1)
- HSP90B1 (heat shock protein 90 beta family member 1)
- TNFRSF10B (TNF receptor superfamily member 10b)
- GAPDH (glyceraldehyde-3-phosphate dehydrogenase)
- SLC12A2 (solute carrier family 12 member 2)
- GMDS (GDP-mannose 4,6-dehydratase)
- RPS8 (ribosomal protein S8)
- KLF5 (KLF transcription factor 5)
- ANK3 (ankyrin 3)
- RPL9 (ribosomal protein L9)
- NPSR1 (neuropeptide S receptor 1)
- RPL26 (ribosomal protein L26)
- H1-0 (H1.0 linker histone)
- RRBP1 (ribosome binding protein 1)
- AHNAK (AHNAK nucleoprotein)
- RPL35A (ribosomal protein L35a)
- RPL34 (ribosomal protein L34)
- ONECUT3 (one cut homeobox 3)
- RAD51B (RAD51 paralog B)
- RPS19 (ribosomal protein S19)
- RPS24 (ribosomal protein S24)
- HMGB1 (high mobility group box 1)
- GPRC5A (G protein-coupled receptor class C group 5 member A)
- RPL13A (ribosomal protein L13a)
- LOC112694756 (uncharaterized LOC112694756)
- SCD (stearoyl-CoA desaturase)
- IMMP2L (inner mitochondrial membrane peptidase subunit 2)
- SMYD3 (SET and MYND domain containing 3)
- NEBL (nebulette)
- HNRNPA2B1 (heterogeneous nuclear ribonucleoprotein A2/B1)
- RPL23 (ribosomal protein L23)
- DDX5 (DEAD-box helicase 5)
- CD44 (CD44 molecule (IN blood group))
- NDRG1 (N-myc downstream regulated 1)
- PARP4 (poly(ADP-ribose) polymerase family member 4)
- PRELID2 (PRELI domain containing 2)
- ATXN1 (ataxin 1)
- ACTG1 (actin gamma 1)
- AGAP1 (ArfGAP with GTPase domain, ankyrin repeat and PH domain 1)
- RPS12 (ribosomal protein S12)
- BCKDHB (branched chain keto acid dehydrogenase E1 subunit beta)
- TFRC (transferrin receptor)
- PCDHB16 (protocadherin beta 16)
- MYH9 (myosin heavy chain 9)
- TGFBR2 (transforming growth factor beta receptor 2)
- IRF2BP2 (interferon regulatory factor 2 binding protein 2)
- ZNF292 (zinc finger protein 292)
- TXNRD1 (thioredoxin reductase 1)
- PLEC (plectin)
- RPS20 (ribosomal protein S20)
- RPS4X (ribosomal protein S4 X-linked)
- ARF1 (ARF GTPase 1)
- SHB (SH2 domain containing adaptor protein B)
- RPL30 (ribosomal protein L30)
- RPL5 (ribosomal protein L5)
- ARL15 (ARF like GTPase 15)
- TMTC2 (transmembrane O-mannosyltransferase targeting cadherins 2)
- RPL38 (ribosomal protein L38)
- COA1 (cytochrome c oxidase assembly factor 1)
- TUBB4B (tubulin beta 4B class IVb)
- FTH1 (ferritin heavy chain 1)
- FAF1 (Fas associated factor 1)
- BTBD9 (BTB domain containing 9)
- RPS6 (ribosomal protein S6)
- PIK3R1 (phosphoinositide-3-kinase regulatory subunit 1)
- RPL37A (ribosomal protein L37a)
- RPS3 (ribosomal protein S3)
- SERINC5 (serine incorporator 5)
- PRAG1 (PEAK1 related, kinase-activating pseudokinase 1)
- CCND1 (cyclin D1)
- KDM4B (lysine demethylase 4B)
- RPL12 (ribosomal protein L12)
- PTPRR (protein tyrosine phosphatase receptor type R)
- PDIA4 (protein disulfide isomerase family A member 4)
- SIPA1L1 (signal induced proliferation associated 1 like 1)
- ITGB4 (integrin subunit beta 4)
- ANKRD10 (ankyrin repeat domain 10)
- DDX17 (DEAD-box helicase 17)
- FOSL1 (FOS like 1, AP-1 transcription factor subunit)
- UQCRB (ubiquinol-cytochrome c reductase binding protein)
- HSPD1 (heat shock protein family D (Hsp60) member 1)
- ZSWIM5 (zinc finger SWIM-type containing 5)
- OGA (O-GlcNAcase)
- PRKDC (protein kinase, DNA-activated, catalytic subunit)
- CADPS (calcium dependent secretion activator)
- SEC24D (SEC24 homolog D, COPII component)
- FOXP1 (forkhead box P1)
- LDLR (low density lipoprotein receptor)
- PTMA (prothymosin alpha)
- SLCO1B3 (solute carrier organic anion transporter family member 1B3)
- SH3RF1 (SH3 domain containing ring finger 1)

Gene list: Valdecoxib_LS 180
Valdecoxib perturbation in LS 180 cell line (Tahoe Therapeutics)
